formoterol DB00983 human GSE30242 sample 2631
Homo sapiens, Enrichr library Drug Perturbations from GEO

Study: GSE30242
Set type: genes differentially expressed after treatment with a drug or compound
Resource: http://www.ncbi.nlm.nih.gov/geo/

Up-regulated or higher (285):
KRR1, LGR4, LYPD1, MORC2, FGF9, MTMR4, IQSEC3, CDC6, RGL1, MSRB2, TGFBR3, FHOD3, NCS1, CYP1B1, CD55, TUBG1, UBE2S, HSPA5, PMS1, CDKN1B, RPA2, ZBED8, ANKS1A, CDK17, PPP2R1B,
PDE4D, PILRB, TMEM39A, FRAT2, NAXD, BTG1, TXNIP, TGIF1, ID3, AHSA1, TCIM, SOX4, COX17, FKBP4, KLF4, SERPINE2, SNAI2, KCNG1, PC, TCF7L2, CCNG2, NDUFV2, SDF2L1, STC1, KCNF1,
CCNA2, TSEN2, MNT, RBM39, SLC26A2, KRT7, KLHL21, IL21R, SLC7A5, PDK4, ATR, CRLF1, AREG, ID1, PTGS1, HOXA5, ID2, MBD4, PRPSAP2, ANPEP, PCF11, PDIA4, CRELD1, VASH2, MYBL1,
ADGRA3, KCNJ8, SLC35B1, TMEM100, HSPA1B, HSPE1, P2RY1, SLCO4A1, ICAM3, ZNF573, TRPS1, GK3, DNAJC15, GPN1, NDUFB1, PTP4A1, GTF3A, AVPI1, STARD13, FASTKD1, IL11, NR4A2, BDNF, PRMT5, PDZRN3,
SASH1, TM4SF1, SH2D4A, CXCL5, HNRNPH3, WNT5A, PREP, PITPNC1, PENK, ID4, KLHL26, EIF2AK3, PDE4B, FOXF2, CHORDC1, PCYT2, DDIT4, HSPA1A, TRMT1L, PDE7B, PMEPA1, TRPC6, KLF9, MN1, FAM13A,
HMGB2, ZNF331, INSIG2, SDC1, KDM3A, CCND3, CKS2, DLEU1, DNAJB6, EBAG9, HERPUD1, BACH2, CRNKL1, IRS2, DIP2C, HDAC4, GFPT2, ARMCX1, IL4R, SPON1, RUVBL1, CEBPD, BMI1, ASL, LRRN3,
CACNA2D3, MANF, CETN3, FABP5, CRELD2, ZNF280D, UBA5, IGF1, SNAP25, TAF1A, AMMECR1, BMAL1, EAPP, GNG11, ARMCX2, RANBP6, EREG, IL15, SCG2, KLHL2, MLLT11, ID2B, COQ4, SAC3D1, CREB3L2,
LYPD3, ROBO1, JADE2, GK, SLC26A6, MPHOSPH6, CXCL6, PLAG1, SLC33A1, MCM6, RBM14, ODC1, CNNM2, OSBPL3, DAAM1, GAS1, BMP6, CHMP1B, SERP1, CDK2AP2, GPRC5A, GOLPH3L, PNRC1, PLPP3, PPP1R10,
AP5M1, ZNHIT1, SPTSSA, RASL11B, IRS1, SEMA3A, ZNF248, SIK2, SLC16A6, FZD8, NUDT11, MKKS, HSPH1, EDNRA, TFPI2, POLR3K, GLYR1, FST, MRPL34, PTGES, PLOD2, GMNN, FLRT3, ISOC2, RACGAP1,
USP20, BET1, PCSK5, EMP2, DCK, CD200, ABHD10, MIS12, LPCAT1, ENOSF1, ASF1A, LRRC8D, SEC23B, OXSM, CTH, MIS18BP1, ANKRD46, FOXF1, COQ2, ATP2A2, BDKRB2, PPWD1, WDR91, DNAJB9, MDN1,
DUSP4, CREM, COMMD3, EDNRB, GYS1, CSGALNACT1, BANP, KCNK2, QDPR, STC2, NQO2, PEX12, RGS2, PPP1R3C, PTPRN, MLEC, TCF21, CBR4, FICD, PID1, HYOU1, FNDC3A, NETO2, MMD, ZFP36L2,
TUBA4A, ACKR3, EXOSC9, HERC4, PRR5L, IVNS1ABP, SRPRB, IL33, CLK1, INHBB

Down-regulated or lower (315):
ABHD5, ACP3, ADCY8, ADH1B, ADRB2, AFF4, AKR1C3, ALDH1B1, AMIGO2, ANGPTL4, APOL3, APPL2, ARF6, ARHGAP22, ARHGAP24, ARHGAP29, ARHGEF3, ARID5B, ARL4A, ARL4C, ARNT2, ASAP1, ASAP2, ATF3, ATP10D,
ATP13A3, ATXN1, B3GNT2, BAZ1A, BCAR3, BCAT1, BCL10, BCL2L1, BCL7A, BHLHE41, BIN3, BIRC3, BMP2, BMPR2, C21orf91, C3orf52, CASP3, CASS4, CBFB, CCN2, CCNL1, CD9, CDC42EP1, CDC42EP3, CDC42SE1,
CDV3, CEMIP, CFLAR, CHIC2, CHRM2, CITED2, CLIC4, CLIP4, COL4A5, COLGALT2, CSPG4, CXADR, DAAM2, DAB2, DACT1, DAPK3, DDX5, DENND3, DEPP1, DGKI, DIO3, DNAJB4, DOK5, DOT1L, DPYD,
DUSP5, DUSP6, DUSP7, DYRK2, EEIG1, EFNB2, EGFR, EGR1, EGR2, EGR3, EGR4, EHD1, EHD4, EIF2S3, ELF1, ELK3, ELN, EML4, EMP1, EPHA2, ESM1, ETS1, F2RL2, FCHSD2, FEM1B,
FERMT2, FGD6, FGF5, FHOD1, FILIP1L, FMO2, FOS, FOSB, FOSL1, FOSL2, FOXC2, FOXD1, FOXL1, FOXO3, FOXO3B, FZD6, G0S2, GADD45A, GADD45B, GALNT4, GBP1, GCLC, GCLM, GEM, GJC1,
GNA13, GPATCH2L, GPR176, GRAMD2B, H1-10, HAS2, HBEGF, HHEX, HIPK3, HIVEP2, HLX, HMGA2, HSPB3, HSPB7, ICAM1, IER2, IER3, IER5, IFI16, IFIT1, IL12A, IL6ST, IRF1, ITGA2, ITGA4,
JUN, JUNB, JUND, KCNA3, KCNS3, KITLG, KLF10, KLF6, KRT19, LAMB3, LIF, LIFR, LMCD1, LMOD1, LOC730101, LOX, LPIN1, MACIR, MAFF, MALL, MALT1, MAN1A1, MAP1S, MAP2K3, MAP4K3,
MARCHF7, MAT2A, MEF2A, MEF2C, MEIS2, MICAL2, MID1IP1, MTSS1, NABP1, NAPG, NAV3, NCF2, NEDD9, NFIL3, NFKB1, NFKBIE, NMD3, NR1D2, NRAS, NUMB, NUP153, OSBPL9, OXTR, PARP12, PCDHGA3,
PDCD10, PDE5A, PDGFC, PDP1, PHACTR2, PHTF2, PIEZO2, PIK3CD, PLAU, PLAUR, PLEKHF2, PLK2, PMAIP1, PMM2, POGK, PPL, PPP1R15A, PPP2R3A, PRKCD, PRKCI, PRKD3, PRR16, PRRX1, PSME4, PSTPIP2,
PTGER4, PTGS2, PTPN12, PTPN14, PTPN21, PXN, RAB11FIP1, RASA1, RASA2, RELB, RGS20, RGS3, RGS4, RIN2, RIPOR1, RNF115, RNF128, RNF19B, RNF38, RPS6KA3, RRAD, RRAS2, RYBP, SAMD4A, SCARB2,
SDC4, SERPINB2, SERPINE1, SGPP1, SIRT1, SIRT7, SLC38A1, SLC4A7, SLC7A11, SLC7A6, SLK, SMAD7, SMAGP, SOCS2, SPRY2, SPSB1, SRSF5, SSBP2, STBD1, STX3, STX6, SWAP70, SYNC, TAB2, TAOK3,
TBC1D2, TCF7L1, THBS1, TICAM1, TIMP3, TIPARP, TJP1, TJP2, TLE1, TMEM140, TMOD3, TNFAIP3, TNFRSF12A, TNFSF15, TNFSF4, TNS1, TOB1, TP53BP2, TRAF1, TRIM21, TSPAN13, TTTY15, TXNRD1, UAP1, UGCG,
UTP25, UTRN, VASP, VCAM1, YAF2, ZC3H11A, ZEB1, ZFAND5, ZFC3H1, ZFP36, ZFY, ZNF217, ZNF281, ZNF654, ZNF804A
